# Methyl-Angolensate

Organism: Homo sapiens
Source: Enrichr library LINCS L1000 Chem Pert Consensus Sigs
Set type: genes differentially expressed after treatment with a drug or compound
Resource: https://maayanlab.cloud/sigcom-lincs/#/Download

Up-regulated or higher (244):
ABCC4, ACE2, ACKR3, ACOT9, ADAM9, ADGRG6, ADM, AGA, AGT, AGTR1, AKR1C3, AKR7A2, AKR7A3, ALDH3A1, ALDH5A1, ALDH8A1, AMACR, APOBEC3B, ARFGAP3, ARMCX3, ATF3, ATP13A3, AURKB, BMP7, BTN3A3,
CA9, CAMK2N1, CASP10, CCDC86, CCT3, CD300A, CD55, CD69, CDH6, CDK17, CEACAM6, CERS2, CHAC1, CHRDL1, CKS2, CLEC2B, CLGN, CLPX, COBL, COL10A1, CPM, CRYM, CSRP1, CXCL1, CXCL8,
CXCL9, CYTIP, DHRS11, DKK4, DNAJC12, DUSP3, DUSP5, E2F3, EAF2, ECPAS, EHHADH, EIF2AK3, ELOVL5, ENO1, ENPEP, EPCAM, EREG, ERMP1, FBXL5, FBXO11, FCER1A, FKBP1B, FLT3, FOXJ3, FRY,
GADD45A, GALNT7, GBP1, GBP2, GCLC, GCLM, GDF15, GEM, GNAQ, GUCY1A1, GUCY1B1, HDAC9, HECA, HHEX, HIP1, HLA-A, HLA-B, HLA-C, HLA-E, HLA-F, HLA-G, HSPA5, HTATIP2, IDO1, IL13RA2,
IL32, ILF2, INHBA, INSIG1, IPO13, ISOC1, ITGA4, JCHAIN, JOSD1, KCNS3, KDM5D, KLF10, KLF11, KPNA2, KRT18, KRT8, LAMP5, LAPTM4B, LIMA1, LMO2, LSM5, LYZ, MAFF, MAP3K5, MAP7,
MCOLN1, MCTP1, MELK, MFNG, MGLL, MLC1, MMP10, MS4A3, MSMB, MVP, MYB, NANS, NBL1, NEU1, NPR3, NTS, OPN3, PBXIP1, PCDH17, PCSK1, PCSK5, PDE9A, PDZK1, PELI1, PHYH,
PIP5K1B, PIR, PLAC8, PLIN2, PLK2, PMF1, PPBP, PPOX, PPP1R15A, PRG2, PRKACB, PRKAR1A, PSMB8, PSMB9, PTGER4, PTHLH, PTPA, QTGAL, RAB32, RAD23B, RAPGEF2, RBP1, REEP1, RET, REXO5,
RFK, RGS1, RHOBTB1, RNF5, RPS4Y1, RRAD, RSU1, SALL1, SAMSN1, SAT1, SCD, SCGB2A2, SECISBP2, SEL1L3, SERPINB6, SERPING1, SERPINI1, SFRP4, SH3BP4, SLC15A2, SLC17A3, SLC1A1, SLC39A8, SLC3A1, SLC3A2,
SLC44A4, SLC6A8, SLCO4C1, SMYD3, SNX10, SOX13, SPG21, SPINK2, SPON1, SPON2, SRGN, TACSTD2, TAL1, TAP1, TENT5C, TEX10, TFF1, TFF3, TIMELESS, TKTL1, TMEM158, TMEM176B, TMEM38B, TNFAIP3, TNFRSF21,
TNFSF10, TPD52L1, TPK1, TPM4, TRIP6, TRPM4, TSC22D1, TSPAN1, TSPAN12, TTC39A, TXN, TXNDC9, UBAP2L, VAMP8, VEGFA, VPS13C, WT1, WWOX, ZFAND5

Down-regulated or lower (246):
ACSL1, ADAMDEC1, ADAMTS5, ADK, AHNAK, ANKRD46, AP1S1, AP2S1, ARHGAP5, ATP6V1D, ATP6V1H, AUTS2, BACH2, BAD, BLNK, CCNC, CCNI, CCR1, CD200, CD59, CD79A, CD79B, CDC42, CDC42SE1, CHP1,
CHPT1, CHRNA3, CHST15, CLDN8, CLEC7A, CLIC3, CLIP3, CLTB, CNN3, CNTNAP2, COL16A1, COL2A1, COL3A1, COL6A3, COL9A3, COPS6, COPS8, COX6B1, CRABP1, CRNN, CRYAB, CRYBG1, CSF1R, CSTA, CTNNB1,
CUL3, CXCL12, CXCL13, CXCR5, CYBB, CYP4B1, DCN, DLD, DMD, DSC2, DSG1, DZIP1, E2F2, EFNA5, EIF2B1, EIF2S3, EIF3G, EIF3H, EIF5A, ELOVL4, EMP1, ENC1, ERGIC2, ESD, EXPH5,
FABP5, FAM171A1, FBXL12, FBXW7, FGFR3, FKBP14, FKBP5, FLRT2, FLRT3, FN1, FSD1, FXYD1, FXYD5, FZD7, GABRP, GLTP, GNAI1, GNAS, GPATCH8, GRB14, GRIA2, GTF3A, GULP1, HNRNPL, HOXC6,
HPGD, ID1, ID3, IFI44L, IFI6, IFITM1, IGF2BP3, IMPDH1, ISLR, ITIH5, KCTD9, KDM5A, KIF1A, KIF3A, KLF2, KRT1, KRT14, KRT15, KRT16, KRT17, KRT5, KRT81, L1CAM, LAMA2, LEFTY1,
LPIN1, LUM, MAB21L2, MAFB, MARCKS, MBD2, MFF, MIA, MKNK1, MMP12, MMP9, MRPS16, MT1E, MT1X, MTF2, MYBPC1, NCAM1, NCKAP1, NDUFV2, NEBL, NEFM, NFAT5, NFATC3, NFIB, NPIPB3,
NR3C2, NRXN1, NSG1, NT5E, NUAK1, NUPR1, NUTF2, OAS1, OGN, OPHN1, PCDH9, PDGFD, PDPK1, PDZRN3, PEG10, PEX2, PGAM1, PI3, PLBD1, PLPP3, PLS3, PLSCR3, PLXNA1, POLR1D, POLR2I,
POLR2J, POLR2L, PPIG, PPL, PRELP, PRMT1, PSIP1, QPCT, RARRES1, RBBP4, RCAN1, RELN, RFC5, RHCG, RNF34, ROBO1, RTN3, S100A8, S100A9, SCD5, SCEL, SCPEP1, SELENOT, SEMA3C, SEMA6A,
SERPINB5, SFRP1, SGCE, SLC16A7, SLC25A37, SLC38A1, SLC6A15, SLPI, SNCG, SPAG16, SPIB, SPINK5, SRPK2, SRSF5, STK39, STUB1, SUCLA2, SULT1C2, SYBU, TBCB, TCEA1, TENM3, TGFBR2, TIMP3, TMX4,
TNFAIP2, TNPO2, TPD52L2, TRIM2, TRPS1, TSPAN31, TSPAN4, TUBB2B, UFL1, UGT2B28, USP7, VDR, VTI1B, WNT5A, WSB2, ZFHX4, ZNF185, ZNF24, ZNF410, ZNF91, ZNHIT1
